Set: CPC004 PC3 24H-protein tyrosine phosphatase inhibitor iv-10.0
Species: Homo sapiens
Database: Enrichr library LINCS L1000 Chem Pert
Set type: genes differentially expressed after treatment with a drug or compound
Resource: https://clue.io/

Up-regulated or higher (10):
- MPZL1 (myelin protein zero like 1)
- MYCBP2 (MYC binding protein 2)
- CEP290 (centrosomal protein 290)
- RRAGA (Ras related GTP binding A)
- GCLC (glutamate-cysteine ligase catalytic subunit)
- FOXM1 (forkhead box M1)
- DBP (D-box binding PAR bZIP transcription factor)
- KATNA1 (katanin catalytic subunit A1)
- CFAP68 (cilia and flagella associated protein 68)
- ITGA4 (integrin subunit alpha 4)

Down-regulated or lower (14):
ADGRB1 ATP6V0A2 ATP6V0E2 B4GALT7 BAHD1 BHLHE40 BMP7 CD40 CNTNAP1 CYP1A1 GPATCH8 HCG4B HLA-DMA WDR26
